Organism: Homo sapiens
Source: Harmonizome dataset LINCS L1000 CMAP Chemical Perturbation Consensus Signatures
Set type: small molecule perturbation
Association: gene-small molecule associations by differential expression of gene following small molecule perturbation
Measurement: gene expression by L1000 assay

Increased expression (34):
SCRN1, TARBP1, KIF14, CD47, NPTXR, PSME1, SERGEF, PHLDA3, CP, DPY19L1P1, CYP1A1, NFE2L3, FGR, NUAK1, SLC29A3, ZNF3, SERPINA7, SPTBN4, ABCB9, SAC3D1, PALMD, IL20RA, MPHOSPH8, PIPOX, CSRP1,
C2orf72, MRPL36, IGSF6, RABIF, LYPD1, C6, KRTAP1-3, NTAN1, FCGR2B

Decreased expression (68):
- FASTKD5 (FASTK mitochondrial RNA regulator 5)
- CLCA4 (chloride channel accessory 4)
- CAPN5 (calpain 5)
- P4HA2 (prolyl 4-hydroxylase subunit alpha 2)
- LRRFIP2 (LRR binding FLII interacting protein 2)
- SMAD3 (SMAD family member 3)
- MAN2B1 (mannosidase alpha class 2B member 1)
- MYL3 (myosin light chain 3)
- VPREB3 (V-set pre-B cell surrogate light chain 3)
- COX6A2 (cytochrome c oxidase subunit 6A2)
- BMP2 (bone morphogenetic protein 2)
- SLC10A2 (solute carrier family 10 member 2)
- SMAD9 (SMAD family member 9)
- CDC20 (cell division cycle 20)
- MYH1 (myosin heavy chain 1)
- MYH7 (myosin heavy chain 7)
- USH1C (USH1 protein network component harmonin)
- HSPB7 (heat shock protein family B (small) member 7)
- PYGM (glycogen phosphorylase, muscle associated)
- RPL23A (ribosomal protein L23a)
- TNNI1 (troponin I1, slow skeletal type)
- LINC01587 (long independently transcribed non-coding RNA 1587)
- TNNC2 (troponin C2, fast skeletal type)
- TRIM15 (tripartite motif containing 15)
- ACHE (acetylcholinesterase (Yt blood group))
- ELOA2 (elongin A2)
- CKMT2 (creatine kinase, mitochondrial 2)
- REG1A (regenerating family member 1 alpha)
- RHOBTB1 (Rho related BTB domain containing 1)
- TAAR2 (trace amine associated receptor 2)
- ELOA (elongin A)
- REG3A (regenerating family member 3 alpha)
- NHERF4 (NHERF family PDZ scaffold protein 4)
- TPM3 (tropomyosin 3)
- HNF4G (hepatocyte nuclear factor 4 gamma)
- SIRT3 (sirtuin 3)
- FLRT3 (fibronectin leucine rich transmembrane protein 3)
- SLC7A9 (solute carrier family 7 member 9)
- ACTN2 (actinin alpha 2)
- NPY6RP (neuropeptide Y receptor Y6, pseudogene)
- FLT3 (fms related receptor tyrosine kinase 3)
- HOXC5 (homeobox C5)
- TMPRSS11D (transmembrane serine protease 11D)
- NAT9 (N-acetyltransferase 9)
- MYH2 (myosin heavy chain 2)
- HRC (histidine rich calcium binding protein)
- DEFA5 (defensin alpha 5)
- FOXC2 (forkhead box C2)
- RHCG (Rh family C glycoprotein)
- ANKRD40CL (ANKRD40 C-terminal like)
- MYBPC2 (myosin binding protein C2)
- SCN1A (sodium voltage-gated channel alpha subunit 1)
- IDH3B (isocitrate dehydrogenase (NAD(+)) 3 non-catalytic subunit beta)
- MLN (motilin)
- GULP1 (GULP PTB domain containing engulfment adaptor 1)
- KCNJ14 (potassium inwardly rectifying channel subfamily J member 14)
- GPA33 (glycoprotein A33)
- MYOT (myotilin)
- LUZP1 (leucine zipper protein 1)
- CAV3 (caveolin 3)
- GPC4 (glypican 4)
- TUBAL3 (tubulin alpha like 3)
- LINC00667 (long independently transcribed non-coding RNA 667)
- EPHX3 (epoxide hydrolase 3)
- CRYAB (crystallin alpha B)
- CSRP3 (cysteine and glycine rich protein 3)
- FAM114A2 (family with sequence similarity 114 member A2)
- SYNCRIP (synaptotagmin binding cytoplasmic RNA interacting protein)

Gene set: BRD-K85873301
